# Vinblastine (sulfate)_A498

Organism: Homo sapiens
Source: Harmonizome dataset Tahoe Therapeutics Tahoe 100M Perturbation Atlas
Set type: drug perturbation
Association: gene-drug perturbation associations by differential expression of gene following drug perturbation
Measurement: gene expression by RNA-seq

Vinblastine (sulfate) perturbation in A498 cell line (Tahoe Therapeutics)

Increased expression (100):
IGFBP3 HSP90B1 TRIO FMNL2 SPAG9 CSF1 SOD2 UBA6 PDIA3 IQGAP1 HIVEP2 CREB5 NAV2 PTPRJ KMT2E P4HB CADM1 FXR1 PAX8 ARIH1 RAB1A KCNMA1 GAPDH COPA NDRG1
PDIA6 ZFAND3 ZSWIM6 UBE2H YWHAZ XPO1 INTS6 WAC ABTB2 SAMD4A SPTBN1 ZFP36L1 PKM NFAT5 DDIT4 YWHAQ EPS8 ANXA5 MSN TSC22D2 ADAM9 TRA2A GFPT1 CXXC1 TUBA1B
NFKB1 ANKIB1 YWHAG TFG KTN1 HBP1 ESYT2 UBAP2 FNDC3B CNOT1 HSPB1 ADAM17 CXCL8 SUCO ELL2 ANKRD33B RAB18 FBXO11 FOSB PDLIM5 ZCCHC7 RND3 HNRNPU RIGI SRP54
CYLD CTBP2 ZC3HAV1 RAB7A NFKBIZ JAK1 ELF3 SDCBP LRRFIP2 USP53 RAB3GAP1 UBC SMG1 PCBP2 KDM6A DNAJC3 KMT2C HELZ DYRK1A HDAC9 HERC4 PSME4 HIP1 ECPAS GRB10

Decreased expression (100):
TMSB10 ASPH MT2A GLIS3 VIM GPC6 TPT1 TFPI TXNRD1 SERPINE1 PBX1 SMAD3 LOXL2 FAT1 ARL6IP1 RPL26 ETV6 NRP1 OSMR RPS24 P3H2 STK17A TGFB2 NAMPT TNS3
RPL23 RRBP1 RPL9 ADAM10 GCC2 RAI14 COTL1 VCL TGFBI RPL12 PDE4D TSHZ2 RPL31 BICC1 RHEX UBE2D2 TGFA RPL34 ABCA1 HLA-B BICD1 IMMP2L RPLP2 RPS17 RPL35A
SPIDR GNA12 EML4 CDCP1 AOPEP DOCK5 UACA TPM1 PHLDA1 VPS13B GDA RPL36A EXT1 RPS19 SP3 RPL37A PTH2R ARPC2 ERGIC1 AGFG1 ASPM PTGR1 NPC1 RPL37 PHF14
MDM2 ITGB1 CCDC146 ITFG1 SEMA4B SLC5A3 RPS4X OXR1 CSGALNACT1 CD44 RPL19 RPS27A RIC8B FBXL17 GPAT3 SCFD2 RBBP6 SLC7A11 PTMA PREX2 BABAM2 CP SLC4A4 RIC1 CALM2
